Set: CPC006 CL34 6H-BRD-K05649647-20.0
Species: Homo sapiens
Database: Enrichr library LINCS L1000 Chem Pert
Set type: genes differentially expressed after treatment with a drug or compound
Resource: https://clue.io/

Up-regulated or higher (97):
ABI2, ACSF2, ADA, ADCYAP1, ADH5, AIMP2, AKAP13, AMDHD2, AP1M2, APEH, ARHGAP28, ARIH1, ASAP2, ASAP3, ASF1A, ASMT, ASRGL1, ATAD2, ATG9A, ATP6V0A2, B3GALT1, BOP1, C11orf71, C1orf35, C2CD5,
C5, CALM1, CBLL1, CCDC144A, CCL25, CCR9, CD33, CD55, CDADC1, CDH3, CDHR1, CEP83, CFH, CIB2, CPNE6, CREB3L1, CREBBP, CUL5, CXCL5, CYP4F2, CYP51A1, DCAF10, DLK2, DMWD, DNAH3,
DPM2, DSP, DYNLL1, EHD2, ELAVL1, ELK4, EPN2, EPOR, ERLIN1, ETF1, FBXL12, FERMT2, GRID2, GYG1, GYPA, H4C4, IFNA2, IL22RA1, KNG1, MAIP1, MIA2, NCR3, NFIB, OR2B2, PCCB,
PKP3, PLS1, POLE2, PPARG, PRKAG2, RASA1, RBM15B, RPAP1, SLC14A2, SLC27A3, SNCA, TMEM267, TPM1, TRIM13, UBQLN2, WDR26, YJU2, ZNF783, ZNF79, ZNHIT2, ZNHIT6, ZPBP

Down-regulated or lower (67):
MCTP1 NUDT7 KCNA10 TSPAN4 CENPC DKFZP434A062 HNRNPF CCDC40 ARHGAP19 ZNF83 IGF1R CD80 HUNK ANK2 BRCA2 PARM1 KAZALD1 KCNA2 PPIE NPR2 EML3 GOSR1 HSPG2 APBB2 ARHGAP22
AQP1 PRAMEF12 SEC23A BIRC5 FKBP14 KDM4A LPGAT1 GPD2 AKAP9 RELB IPO7 PGAM1 IGHM JAG2 ALMS1 HMOX1 PHACTR1 IMPG1 MTHFD2 BSPRY ANKRA2 GRM1 OR10J1 DDX4 KCNJ12
NRG1 SYNRG PMS2P5 AP1S1 LARP1 EPHX2 TXNRD1 TUBB6 RABGGTB ITGA8 PRR14 CEP85 PRAMEF11 ARID4B NREP TAPBPL ADCK2
